Set: CNOT6L
Species: Homo sapiens
Database: Harmonizome dataset CM4AI KOLF21J CRISPRi Gene Perturbation Atlas
Description: CCR4-NOT transcription complex, subunit 6-like.  (NCBI Entrez Gene Database, 246175)
Set type: gene perturbation
Association: gene-gene perturbation associations by differential expression of gene A following perturbation of gene B
Measurement: gene expression by RNA-seq

Increased expression (242):
TRHR, ANGPTL3, IFITM10, PRB2, PADI4, IDUA, YIPF7, COX7B2, LRRC38, ALB, LCN15, MFAP5, PRG4, CCDC197, CES3, DHRS9, ART4, ZNF703, C17orf78, ZNF541, LANCL3, SPMAP2L, SMIM31, LRRK2, PAX8,
OLIG3, UCP1, TMEM191B, SLC25A41, RASL10A, SPDYE4, ADIPOQ, TRIM15, PGAM4, NXPH3, SLC5A7, PRICKLE4, AKR7L, SLC26A9, SIGLEC6, ASB17, TGM3, CRYGA, EPHB3, C2orf78, SLC22A7, CYP4A22, ERAP2, TSSK1B, DLL4,
YY2, TMEM121, TAS2R1, TRIM77, FAM221B, KHDC3L, OR7A17, DPPA3, ANKK1, ABRA, NHSL3, FYB1, IRAG2, SPATS1, ST6GALNAC1, CD300LF, STMN4, ACP4, TAF9B, TBC1D3L, FAM237B, INKA1, PCARE, SPMIP9, LY6S,
PRR20G, EXOC1L, STRIT1, CPNE8-AS1, IRF2-DT, C1orf232, UBE2L5, MUSTN1, RAB36, OR8G5, OVOL3, TMEM235, CALCA, MAP1LC3C, ATP13A4, TACR2, TSSK4, CFHR1, TPBGL, TLR6, ESR1, C1QL2, HTR3E, GATA4, HNF1B,
LTK, ZAR1L, C9, MS4A13, EXOC3L1, GJD3, GPR75, DKK4, ZP2, CCL16, VWA7, ERMN, DNTT, KISS1, TMIGD2, LPAR5, ACKR2, RGCC, NUTM2G, PPEF2, SMIM22, CCL18, SHOX2, LCN1, SCT,
ADAM2, C11orf16, TFAP2B, ERCC1, PCDHGB1, MAB21L2, FAM209A, VAX1, KCNF1, SERPINB2, MT1M, PLA1A, ORM2, SLN, PLA2G2C, C10orf105, CLEC18A, SMPD1, SRD5A2, NLRP3, FCER1G, GOLGA8J, C5orf46, ICAM2, FOXS1,
SPINT4, GHRH, TMPRSS12, PTPN7, CD28, WBP2NL, NPAS4, FAM135B, GSTA1, CYP2W1, TMEM31, ZC3H12D, CEP19, CFAP70, CIITA, MYEF2, VWF, ZNF90, ERMARD, SMTNL1, YTHDF2, ARFGEF1, AK4, DHDH, PAMR1,
DDX49, PPHLN1, PDZRN3, KIF1A, UBE2S, ZFPM1, ZSCAN29, HLCS, ZNF660-ZNF197, DNAJC5, CCDC200, SGCB, CCNB1, SPPL2A, CDC34, DRC4, VPS37C, PCED1B, HSPA1L, MTARC2, EPHA5, ARR3, GPR19, LTF, CCNA2,
ZNF883, NEDD4L, MAPK8IP3, GAB1, AFG3L2, ANP32E, TAX1BP1, CCDC38, C2orf80, DIO1, LAT, ACTL8, MLIP, NPIPB15, PTX3, COX6C, TIGD2, APOBEC3D, GNB5, BNIPL, RHOJ, CDKL5, ITGAE, FUT9, LY6E,
TMEM64, HPF1, CDK11A, NHERF1, RINL, DEK, PUM1, TMEM116, NAF1, H2BC4, LUC7L3, ADGRV1, DUS3L, RNF152, OTULIN, MCM4, LRRN3

Decreased expression (96):
CEL JAKMIP1 EMILIN3 MPZL2 CLEC4C LRRC3 LRRC26 BTBD19 S100B SYNGR3 GJD2 EVPL LGALS9 ZNF575 GOLGA6L4 CIROZ MEP1B LOC105378220 ASCL3 XDH EBI3 TNNI1 CLNK SLC4A1 PNMA8B
FKBP5 TF PLN DCDC2B IMPG2 CD70 GAPDHS TTLL13 CFAP44 GSS RBP2 HS3ST1 IGSF8 XRCC5 FHIP1A SLC2A11 FAM194C BTF3L4 TEAD2 PRMT1 SLC7A7 FIGNL1 EVC LRRC8E HFE
HSCB NIBAN2 XKR8 NBPF8 DLGAP1 LDB1 ADAMTS8 PLK2 NIBAN1 ZNF639 RTL10 LRP2BP POMP SCARF1 ZNF547 ACCS POMT2 PROB1 SFRP4 CNN3 FBXO22 ZFR2 SPDYE1 ADAT1 NCAM1
SHQ1 GFM1 ATF1 IFI27 SLIT3 WDR41 VRK2 CHST12 ABCD4 ADM PGF SCTR EVA1B DIAPH2 SETD6 GET3 QTRT1 MAPK8IP1 DCLRE1B CZIB HARS2
